Organism: Homo sapiens
Source: Enrichr library LINCS L1000 Chem Pert Consensus Sigs
Set type: genes differentially expressed after treatment with a drug or compound
Resource: https://maayanlab.cloud/sigcom-lincs/#/Download

Up-regulated or higher (244):
ACKR1, ADARB1, ADH1B, ADO, AKAP8, AOC3, APOD, APOLD1, AQP1, AQP3, AREG, ASPM, ASPN, ATMIN, AZGP1, BCHE, BMP2, BRD2, BRD4, BTG1, C3, CALML5, CCL19, CCL21, CCN1,
CCN2, CD320, CD36, CD79A, CD93, CDC20, CDC25B, CDK5R1, CDKN1B, CEBPB, CHERP, CHRDL1, CHTOP, CILP, CIRBP, CLC, COG7, COL5A2, COL6A2, CPE, CREBBP, CRK, CTCF, CTSG, CTSK,
CXADR, CXCL1, CXCL12, CXCL13, CXCL14, CXCL5, CXCL8, CYP27B1, DCLK1, DDX21, DLX2, DNAJA3, DPT, DSP, DUSP4, DUSP5, DUSP6, DUSP7, DYRK1A, EDN1, EGR1, EGR2, EGR3, ELK3, EMP2,
ERBB2, ESF1, FABP4, FADD, FASTKD5, FN1, FOXO1, FOXO3, FOXO4, FRZB, FUS, FZD7, G0S2, GADD45B, GEM, GPM6B, GPR171, HEY1, HNRNPM, HOXB2, ID1, ID3, ID4, IER2, IER3,
IFI27, IGF1, IL1B, INAVA, INHBB, IRF7, IRS2, ISG15, JAG1, JCHAIN, JMJD1C, KANK1, KAT6A, KBTBD2, KCTD5, KIF18B, KLF10, KLHL9, KLK5, KLK7, KRT14, KRT17, KRT23, KRT5, KRT6A,
KRT6B, KRT7, KRT8, KYNU, LCMT2, LGALS1, LMO3, LOXL1, LTB, MAFB, MARCKS, MARCKSL1, MCM3, MEPCE, MFAP5, MMP7, MMP9, MNT, MYBL1, MYC, NELL2, NFIB, NFKBIA, NKG7, NOAZFP,
NOP56, NOTCH1, NPY1R, NRIP1, NRN1, NUP50, NUP62, NXF1, OLFML2A, PCF11, PDLIM3, PER2, PI3, PIP, PLK2, PNMA1, PPIF, PPL, PPP1R10, PPP4R3A, PTCH1, PTPRZ1, RANBP6, RBBP6, RBM15,
RBM15B, RFX5, RGS16, RGS5, RHOF, RPP38, RRAGA, RRS1, RUNX3, S100A7, S100A9, SACS, SCAND1, SCGB2A2, SCUBE2, SEC14L1, SERPINB2, SETD1B, SFN, SFRP1, SIRT1, SLC24A3, SLC30A1, SLC35F2, SLC43A3,
SLPI, SMC4, SNAI2, SON, SORBS1, SORBS3, SOWAHC, SPARCL1, SPEN, SPHK1, SPON1, SPRR1A, SPRR1B, SPRR2B, SPRY1, SRF, STK10, STK26, SUV39H1, TACSTD2, TCTA, TENT5A, TFAP2C, TGFBR3, THAP12,
TLE2, TMEM158, TMEM204, TNFAIP2, TRIB1, TRIM29, TSPAN7, TUBA4A, TWNK, UBE2C, USP1, USP7, WDR82, YTHDF1, ZBTB1, ZC3H4, ZNF281, ZNF318, ZNF512B

Down-regulated or lower (244):
MAP2K6 ATF6 FAR2 TPD52L1 GALNT1 TFDP2 PSPH NARF TMEM47 ACAT2 STX7 ALDH1A1 C1QB CTSZ AKR1C3 SELENOF HSD17B12 MDFIC STX8 CHP1 RMDN1 LYRM4 SCRG1 G6PD PGD
FIG4 HMOX1 IL7 ITGA4 ATP2C1 TOX EFHC2 CCDC91 HSD17B4 MANBA SLC12A7 CHI3L2 ABHD4 PSMG1 ID2 MNAT1 PHGDH LIPA PLOD2 FGFR3 DLK1 BHMT2 EMX2 NQO2 IFT52
MDH1 SOAT1 CANX NUCB2 SEC31A C1QA COBLL1 INSIG1 RPS6KA2 SLC1A1 EAF2 MSMO1 SCCPDH NDUFA9 PDIA4 RER1 PRSS12 GOLT1B PPP2R3C PREPL ABCC4 DAB2 ZNF277 ME2 NPC1
MLF1 GALNT2 GM2A PAPSS1 CEMIP RGS10 IDH2 SLC35D2 ARL3 PRKAR2B CCNG1 MYOF KDELR3 DNAJC10 LGMN NELL1 FTH1 MDK ECHS1 TM6SF1 ACOT9 NDUFS4 CALR HMGCR LRPAP1
CRYL1 PAMR1 PIR NUP37 HSPA6 CD59 DEFB1 HERPUD1 NUPR1 MMP12 SLC25A46 DAD1 SLC12A2 YIPF5 ALCAM SLC31A1 BMP6 MAGT1 ADH5 DHCR24 ALDH1A2 PLA1A ATP6V1D MSR1 LYN
SLC4A4 SQLE STAR ERAP2 SND1 EFEMP1 DEPP1 TNFRSF11B ANO10 CPQ SEC24D SMYD3 CRYZ ARPC3 IL17RB CTSB DMAC2L HSPA8 STK39 CAPRIN1 PDIA3 DEPTOR CLCC1 HAND1 CETN2
AK4 COMMD8 MAP1A CPNE3 DAPK1 NDUFB5 TPK1 NEFH TMEM135 ETNK1 HSPH1 ZNF226 ALDH2 SPINT2 SSR1 SRP54 TRAM1 SSR3 EPHA3 RGS1 EIPR1 PFKP PCYOX1 GALNT12 COX7A2L
SULT1C2 VPS41 NME5 TSPAN8 DPP4 MUC4 EIF4EBP1 NRCAM DNAJB1 PENK HSPB1 AOC1 ASCC3 COMMD10 CFI PTPRO SLC3A1 RMND1 NIT2 ELOVL6 ME1 SPATA7 PKIG TSPYL5 ISL1
PLA2G2A BCAT1 NSDHL AZI2 AP2B1 NUCB1 POP4 MME SLC38A6 NUDT11 DHRS3 ADK GMDS ACOT7 GSTO1 LGR5 ASNS APOO HSPA4L SCD NBAS TMT1A ARL1 SNAP23 PTX3
COPB2 KDM5D CRIPT ABCC3 TPGS2 RHOBTB1 MS4A4A ENPP2 PRKD1 STAC KYAT3 HSPA1A PEX3 GALNT11 HSPD1 SSBP2 FADS1 RAP1GDS1 DCXR

Set: Ruboxistaurin
